# CPC002 HCC515 24H-imperatorin-10.0

Organism: Homo sapiens
Source: Enrichr library LINCS L1000 Chem Pert
Set type: genes differentially expressed after treatment with a drug or compound
Resource: https://clue.io/

Up-regulated or higher (33):
ITFG1, SERPINB3, GOLGB1, NMT1, DNAJA2, APOC4, OPLAH, RIMS2, EP300, CRB1, ASGR2, BCAP29, HEG1, ASAP3, DRD1, DNAAF2, DNAI2, CD81, BLOC1S1, CACNB1, PLSCR2, HEMK1, ANKRD12, CLN3, NRSN2,
BABAM2, SLC30A10, ATP2B1, WIPF2, CASP10, GINS2, EIF6, CASKIN2

Down-regulated or lower (51):
MVB12B, KDELR2, INTS9, CALCRL, PFKL, ACOX1, WSB1, DECR2, PMPCA, OR10J1, IGHM, RELB, LRTM1, IKZF1, NRP2, ALDH3B1, SPR, BNIP3, TALDO1, HFE, ABHD2, KAZN, MAP2K2, ITGB3, KIRREL1,
LCN2, JAG2, PNLIPRP2, NR2F6, TRAM2, CCDC30, PMP22, NPBWR2, ATP6V0E1, ST3GAL6, TANC2, TBC1D1, NCR1, SNHG20, KATNA1, INO80B, ITSN1, ARHGEF6, CRYGB, DPT, EPS8, RARB, WNT7A, ZKSCAN4, HNRNPH2,
PRNP
